# GPR83 knockdown 96h HCC515

Organism: Homo sapiens
Source: Enrichr library L1000 Kinase and GPCR Perturbations
Set type: genes differentially expressed after knockdown, knockout, mutation or overexpression of the named gene
Resource: https://clue.io/

Up-regulated or higher (300):
BABAM2, EIF4E2, MAGEL2, DDX5, PDK4, DDX6, PRSS53, EXOSC9, IFT122, LUZP1, RPL23AP32, APOOL, LYRM9, MACF1, HOXA10, SPAG11A, RPL18, FAM120C, GORASP1, CT62, KBTBD2, CD44, COQ6, SPDEF, ST6GALNAC4,
C12orf43, POLR3C, ITCH, PPIL2, OR10C1, SPDL1, FAM106A, KCNK13, BCL2L1, BPY2, ASPA, IL24, PRKN, PAPPA2, SNRNP25, MON2, POLR2C, YJU2B, LOC400084, RPL32, NCKIPSD, IL12RB1, GAPDH, ZNRF4, ANGEL1,
GHRHR, TRMO, LOC441204, ARL2, SNX1, SLC25A1, PRDM11, CCDC40, NAT9, HDDC2, MOS, SLC25A5, KLF12, ESRRG, MS4A6A, ATP5IF1, SSX3, TBC1D2, MAD1L1, RPL11, COQ7, ABHD5, TGM2, ZCWPW1, METTL3,
IFNB1, VPS13C, RASSF1, HPX, XPO6, PIP5K1A, AKIP1, ADRB3, PKD2L1, SLC1A4, SRGAP2, MAGEA10, RPL35A, ATP5MC2, GMNN, RBPJ, RPL34, WAS, NDUFB4, MGC2752, ANXA2P1, DGKQ, RPL23A, HSPA14, NSA2,
UBASH3A, C1orf115, USP32, HYMAI, RPS23, ZBTB20, MIA2, UQCRC2, RPS24, COA1, PAX9, OR7A17, STX17, LAS1L, BRF1, MKRN2, UBE2Z, CD248, SCN11A, NOTCH2NLA, SGCB, TFB1M, GRK2, PSMD9, CACNA1B,
TAB1, RXRB, PRKACG, MPHOSPH9, SFRP5, KHK, RPS27, AMZ2, TINF2, GPR88, SIX2, CHD3, RPS12, ACTB, VPS13B, RPSA, SSBP1, LUZP4, RPS20, CACNA1H, EPHA1, FAM193B, MCOLN1, QKI, MED24,
ACTL7A, CYTH4, KDM4D, FHIT, CLDN1, SCAF11, MAP2K5, SSX5, SYT17, PDK3, RECQL5, YLPM1, CA12, RPS15, DENND2A, TBC1D5, DDX54, GPR37L1, KCNE1, IKZF4, INHA, HAGH, SPEF1, DNASE2B, LINC00339,
DNAH7, KIAA0485, CFLAR, LIME1, ABCB8, LRRC36, TKFC, FNTB, PLBD1, CHMP1B, CST5, PFKFB4, KRT35, RNF40, LRRC37A4P, GRIK3, ST7, MBP, CFL1, RHCG, CCDC85B, GNL2, QTMAN, TASOR, COLQ,
PRDM8, LILRB1, EPHX2, IKZF1, ANXA2, EEF2KMT, ADAM5, OAZ2, ALOX15, FAM168B, PPY2P, PRKCQ, ZNF672, RDH8, CPOX, OGA, TNFRSF9, FAM193A, ZYX, HSD17B10, RRS1, METTL2B, DVL3, CNOT8, CRAT,
PTGS2, ZNF280B, NAIP, APLP1, KEL, LPCAT1, BICDL1, RAD54L2, GH2, ZFHX2, VKORC1, REN, RING1, TCEA2, TTR, LOC155060, RO60, PDCD5, POTEKP, HS6ST1, XYLB, FOXB1, LINC01711, JAM2, CXCL6,
UBE2M, RBM19, SH2D3C, RPS8, C11ORF48, IGKV4-1, RRP9, TLR6, RPL6, PAQR4, SSX1, PUS1, DCAF11, RAB11FIP3, FADS1, ADM2, TYK2, PTH1R, H6PD, ICE2, ATOX1, PLA2G6, KRTAP4-7, TUBG2, ZNF76,
KISS1, NDUFB2, PIN1P1, CDCA4, AGPAT4, DZIP3, SCARB1, COL4A4, SLC5A5, PPID, KIT, LTB4R, EPCIP, ZNF460, GRK6, FRS3, CRLF2, RPL39, MICALL1, UBE2O, PGP, TRAF1, ACTA2, RGS12, STRADA

Down-regulated or lower (300):
CAVIN2, XIAP, TSSK1B, PHF20L1, NGDN, ANKRD34C, SUV39H2, OCA2, DES, WNT8B, ULBP1, MCM5, GAS8-AS1, EPHA5, F11, NSD3, TBX1, MYL3, POU3F4, GLMN, MCPH1, SLC14A2, CCKAR, TBX6, TEDAR,
PURG, SLC38A2, PCDHGA11, DNAJC16, GRM5, NMU, KRTAP1-1, SNAPC3, CACNA1C, GPR50, TMC7, GSN-AS1, POU2F3, CYSLTR1, ATP11A, SMG7, UBL4A, PPEF2, ITIH3, KIF13A, AVL9, SYCE1L, TCL6, IFNA16, CACNA1A,
ADRA1A, DIAPH2-AS1, PLA2R1, SCN4A, SLC5A2, PNLIPRP1, CIAPIN1, TMEM151B, NUP155, EXOSC1, CCNB1, ARHGAP35, SNTB2, HCN4, TPT1P8, GPR27, BSDC1, LILRP2, NPVF, FBXO4, HMOX2, HOXC8, SCRN3, TRANK1, KCNAB1,
MCM6, MEA1, CEACAM21, ZNF324B, ENDOU, ST8SIA3, RAP2B, MILR1, NTAN1, DKFZP547G183, ABCG4, BTNL3, IFNA5, LOC100507630, LINC00474, CSNK2B, PRPH2, ATXN7L1, URGCP, CYP39A1, MTNR1A, IQCH, KPNA1, CCDC134, AMFR,
GMEB1, PRDM9, RND2, PLAA, PISD, OCM2, LGI1, H2AC6, NRXN3, IL13, CSF1, MYO7B, PSMD7, GLS2, HGFAC, WDR7, SLC25A12, TNK2, PDGFD, PHTF2, HEATR6, SMIM2, CYBB, PRKAR1B, DHFR,
FLJ11292, ZNF154, KCNB2, DGCR11, TTC22, DUSP26, PKDREJ, PRKCI, IDH1, KIF25, GNAT2, SPIN2A, WWC2, WNT6, PLN, SLC20A2, ARMH3, TTC13, SLC18A1, PPP6R1, PSMA2, CDY1, GDNF, CERK, MAP2K4,
ICE1, CGA, LMTK2, NR2E3, PRRC2C, MAPK14, NPY2R, PTK2B, GSTCD, S100A5, RNF186, TARDBP, GLYR1, ATP5PB, RCVRN, PFDN1, ATG10, P2RX6, CRKL, PCDH1, SNED1, PPP1R3A, ATP6V0B, GPR107, GRM7,
LRRC14, NDUFAF5, USP21, LGALS13, H2AP, ATG7, AFF2, RABGAP1, PLA2G2F, CPLANE1, HOXB3, MAPK8, COL8A1, SLC34A1, GPD2, SNCA, S100P, LOC646934, GABRG3, PLCB2, TCF7L2, PLEKHM1, DYNC1LI1, PSG9, TAF2,
TRPC7, NUP93, GLRA2, LOC100130331, GABRG2, BUB1, SCAND2P, COG2, TNR, TMEM40, CALCR, KLHL22, MED13, CBL, THAP11, TACR2, OGG1, IMPDH1, RSAD2, XPO4, AMELY, CMKLR2, PCDHGB6, MASP1, SLC19A4P,
DOP1A, THAP3, MGC4859, BBLN, PHAF1, ZNF749, ALX3, GHSR, KLHL11, ASF1B, IL36G, TNFSF18, UST, IDS, H3C1, TEX13A, IFNA10, HRH4, MAPRE2, ZNF234, SOX3, TFPT, GPR75, GRIK5, LHX6,
TEX12, PRKAA2, ASS1, SLC16A10, GABARAPL3, PTPRO, CHPF2, PMCHL1, LOC100130354, GPR85, HSF1, NOL9, AMOT, TMX4, AGRN, GLRA3, PPP2R2B, SPTLC3, TAS2R16, H4C2, IFNA4, ABCC9, EYA3, TAF13, FAM135A,
ADGRV1, KCNH6, CHRNB3, ATP10B, TMEM209, SMPD3, MINAR1, LINC01565, TIA1, MTMR7, ITGA5, SAA3P, TMLHE, NCAPH2, CCDC177, FAM204A, LYPLA2P1, NIP7, THPO, H3-4, GPR161, CSF3, ABCB9, CPN2, ABCF1
